BRD-K32238524_-666_A375_6.0_h_10.0_um
Homo sapiens, Harmonizome dataset LINCS L1000 CMAP Signatures of Differentially Expressed Genes for Small Molecules

Set type: small molecule perturbation
Association: gene-small molecule associations by differential expression of gene following small molecule perturbation
Measurement: gene expression by L1000 assay

Increased expression (28):
1060P11.3 CD24 CHI3L1 COL7A1 CXCL5 FKBP11 FOLR1 GCLC GRIA2 GSTA4 HERPUD1 IGHD IGHM IGKC IGKV3-20 IGKV4-1 IGL IGLJ3 IGLV1-40 IGLV2-23 IGLV3-19 LGALS8 LTF QPCT SLC7A11
SOX9 SRC TNFAIP2

Decreased expression (28):
SPARC ARHGAP29 SLC20A1 MYH10 TUSC3 MFAP5 TSPYL5 MT1E MT1F ASPN PLN MAGEA3 AKAP12 LSM5 CPE PLEKHM1 MT1HL1 SFRP1 TFPI2 MT1H MT1G CCND1 NGRN PVALB ALB
TES TACSTD2 MT1X
